Organism: Homo sapiens
Source: Harmonizome dataset NIBR DRUG-seq U2OS MoA Box Gene Expression Profiles
Set type: drug perturbation
Association: gene-drug perturbation associations by differential expression of gene following drug perturbation
Measurement: gene expression by RNA-seq

Increased expression (2):
COX7C, RPS9

Decreased expression (1):
SPINDOC

Gene set: OF-28-PH15_0.01uM
Dose=0.01uM, 4-(3-tert-Butylamino-2-hydroxypropoxy)benzimidazol-2-one, beta3-Adrenoceptor Agonists targeting ADRB3 (Novartis, 2687)
Link: https://pubchem.ncbi.nlm.nih.gov/compound/2687
